Changed Genes In DCLK3<WT> Vs DCLK3<K543M> Overexpressing Neurons GSE104091
Mus musculus, Enrichr library HDSigDB Mouse 2021

Study: GSE104091
Set type: gene signatures collected for Huntington's disease research
Resource: https://www.hdinhd.org/

Genes (44):
A2m Alpl Ankdd1a Anxa5 B2m Bdh2 Birc5 Ccnb2 Cd226 Cdk1 Cdk2 Cenpf Chchd3 Entpd2 Gng5 H2ac13 H2ac22 H2ac4 H3c13 Hjurp Hmgb2 Inava Kcnh8 Krt19 Lamb2
Lrrc17 Mbd6 Mcm3 Mki67 Mvk Nrtn Ntsr1 Pdpn Rab13 Rftn2 Rrm2 Rttn Slc16a3 Slc1a3 Spint1 Tfpi2 Tmem269 Top2a Zwint
